# Basis Acute-On-Chronic Failure Alcoholic GSE135285 1

Organism: Homo sapiens
Source: Enrichr library RNAseq Automatic GEO Signatures Human
Set type: genes differentially expressed between conditions of a GEO RNA-seq study

Up-regulated or higher (250):
ALDH1A1 RP11-61N20.3 PRXL2A BCL2L12 PEBP1 YBX1 HSPE1 INSIG1 AHNAK2 TOPORS JADE2 GSTP1 ATP5MC1 NAP1L1 NDC1 C10orf143 IMPACT MMAB CNOT6L SLC38A5 SARAF ACOT7 FOLR2 ID3 NREP
DNAJC10 LPAR6 FUOM CPED1 DGLUCY DCTD HLA-F EIF4EBP3 F11R KDSR KLF12 SLC12A2 AP1S2 PEA15 CHCHD10 ZBTB1 TXNDC16 SUMF2 ABRAXAS1 C3 ARAP2 ASRGL1 ZNF92 APEX1 LSM4
RHOF ZBTB33 AMD1 NIT2 MEST HLA-DQB1 BORCS7 DES MALT1 SP3 URI1 FADS1 CHEK2 KCNJ5-AS1 HLA-DPB1 HDX ZG16B HLA-DRA CDKN1C SP4 IER5 IPO5 CRYBB1 ATP8A1 LCORL
MCCC2 STARD10 PRKRA FAM13B ALDH16A1 HSP90B1 GATM NHP2 CDC42EP4 AFG3L2 EPHX1 CXCL9 FXN P4HA1 CKS1B HYAL3 CARMIL1 DNPH1 TRMT2B DEAF1 ORAI1 ZNF664 TPK1 C2orf69 UBE2D4
SRSF8 TOB1 DTYMK WDR89 ALDOC RCC1 TPPP3 DEDD2 CCN3 PCGF5 MBNL1 PNOC TPRKB SIDT1 LY6E ACYP2 BCKDHB RBFA PTGS1 RAD51AP1 USP12 SCD EVL MTFP1 SLC18A1
RHOB NPM3 PROCR COL9A2 HLA-DRB1 NT5C3A PRELID2 FTH1 ABCE1 PEMT TAF4B FAM162A AHCY CDK4 TMEM97 TMEM64 TCF19 TREX1 SHLD2 BTBD3 SPN PPIH POLA1 NENF PYURF
POLD2 PTMA CD1C LST1 HLA-DPA1 ARIH2 LGR4 CEBPZ KLF10 FAM135A PARVB BOD1 DPEP2 DDX28 FCGBP RP11-544M22.13 PDP1 QRFP IMPDH2 TDP1 PTGES PAQR7 ASB13 ACSF2 ISOC2
HCST ZNF185 CHRAC1 CAMK1 PIGW SMAD7 GGTA1P PMAIP1 PDGFC NGRN HSP90AB1 RPS3AP6 SNRPN CDIP1 LRRC36 HSD17B8 NID1 CRY1 ZBTB2 NUDT15 SEZ6L SVIP TMEM150A ATP1B3 NT5C3B
MAP4K1 PITHD1 RANBP6 PLD4 DHRS4L2 CD79B KLF11 MS4A7 OSBPL1A ASB9 NANP OAF IMP3 RBBP8 TIMM9 CTD-2021K4.1 RAC1P2 LAS1L PFKM TRAPPC6A MIF CD86 KPNA2 SLC25A10 SLC18B1
MARCHF8 MCRIP2 PDIA3 ACTR1B GNAS ECI1 DLEU7 ZDHHC1 C9orf78 ACY1 RABGAP1L THG1L ZNF33B CD4 GCSH IL2RG DNPEP RSAD1 EXOSC5 CRTAP MXI1 SRM ISCU PPP1R14B ACSS1

Down-regulated or lower (250):
ABC13-48559800H2.1, ABCA1, ABCD1, ACAP1, ACOX1, ACOX2, ACSL1, ACSL3, ACVRL1, ADARB1, ADGRG3, ADM, AGFG1, ALDH18A1, ALDH4A1, ALG14, AMPH, ANXA3, AP2A2, APBB1IP, APOBR, ARHGAP6, ARID3A, ARID5B, ASB1,
ASGR2, ATN1, ATP2A3, ATP6V0A1, B4GALT6, BATF, BCAT1, BICRA, BIVM, BIVM-ERCC5, BLM, CCNB2, CCR2, CD180, CD84, CDC42BPA, CDKN2B, CEMIP2, CEP162, CFAP184, CHCHD7, CHD7, CLU, COPG1, COQ8B,
CORO2A, CORO7, CPE, CPT1A, CRACDL, CRYBG1, CST7, CWF19L1, CXCR5, CYB5R2, CYP19A1, DAB2, DAPK2, DHFR2, DICER1, DLC1, DOCK1, DOK3, DPY19L3, DSC2, DYNC2H1, DYNC2I2, DYSF, E2F2, ECHDC2,
ECHDC3, EDNRB, EHHADH, EIF4G3, ELMO2, EMILIN1, ENTPD4, EPB41L3, EXOC3, EXOC6, F5, FAM114A1, FAM20A, FAM20C, FCGR1A, FCGR1BP, FCRLB, FES, FKBP15, FKBP5, FLVCR2, FMN1, FSTL3, FYB1, FZD5,
GAS6, GCA, GCLM, GDAP1, GLUL, GOLGA2, GPER1, GPR82, GPRIN3, GRB10, GRIN3B, H1-2, HLTF, HLX, HMGB2, HMGB3, HMGCL, HNRNPU, HOXA10, HOXA9, HP, HRH2, HSD3B7, HTT, HUWE1,
IQCE, IRS2, ITGA1, ITGA7, JAK3, KCNG2, KLC1, KREMEN1, KRT8P12, LAIR1, LILRA6, LILRB4, LIMK2, LPCAT1, LTB4R, MACROH2A2, MCTP2, MCU, MED16, MERTK, MKNK1, MLLT1, MMP14, MMP25, MON1B,
MS4A3, MS4A4A, MT1F, MYO1F, NACC2, NATD1, NCOR1, NFS1, NFYC, NIBAN1, NIBAN2, NMNAT1, NOTCH3, NR1H3, NT5DC2, NUDT16, OLFML2B, OSCAR, PANX2, PC, PCBP4, PCYT1A, PEAK3, PER1, PEX11G,
PFKP, PGS1, PHC2, PIAS4, PIM1, PKD1P5, PKN3, PLA2G15, PLA2G4A, PLIN5, PPARG, PRKCA, PRR16, PTGFR, PTGFRN, PTPRM, RAB11FIP5, RALGAPA2, REEP4, RHOBTB3, RIPK3, RIPOR2, RP11-61L23.2, RRBP1, SACK1H,
SATB2, SBNO2, SCUBE1, SDC3, SEL1L3, SEMA6B, SH3PXD2B, SLC1A3, SLC25A37, SLC26A8, SLC36A1, SLC38A1, SLC39A8, SMAD1, SMOX, SPTAN1, SPTBN1, SRPK1, ST20, SUFU, SWAP70, SYN1, TARDBP, TBC1D2, TDRD9,
TESPA1, THBS1, TIPE3, TMEM106A, TMEM131, TMEM45B, TMT1A, TMT1B, TOR4A, TPST1, TRIM25, TRIM41, UBR4, UHRF1, UNC13D, VWA5A, WAS, WASF1, WFS1, WNT11, WWC3, ZEB2, ZFPM1, ZNF438, ZNF626

Study: GSE135285
